Markers Of Pontine Raphe Nucleus In Pontine Tegmentum PMID22996553
Mus musculus, Enrichr library HDSigDB Mouse 2021

Study: PMID:22996553
Set type: gene signatures collected for Huntington's disease research
Resource: https://www.hdinhd.org/

Genes (20):
- Adra1b (adrenergic receptor, alpha 1b)
- Ambn (ameloblastin)
- C4b (complement C4B)
- Col5a2 (collagen, type V, alpha 2)
- Cp (ceruloplasmin)
- Crnn (cornulin)
- Fev (FEV transcription factor, ETS family member)
- Fgd5 (FYVE, RhoGEF and PH domain containing 5)
- Gata2 (GATA binding protein 2)
- Gata3 (GATA binding protein 3)
- Gpc3 (glypican 3)
- Lmx1b (LIM homeobox transcription factor 1 beta)
- Mybphl (myosin binding protein H-like)
- Npy1r (neuropeptide Y receptor Y1)
- Penk (preproenkephalin)
- Rgs20 (regulator of G-protein signaling 20)
- Sbspon (somatomedin B and thrombospondin, type 1 domain containing)
- Slc17a8 (solute carrier family 17 (sodium-dependent inorganic phosphate cotransporter), member 8)
- Slc32a1 (solute carrier family 32 (GABA vesicular transporter), member 1)
- Tph2 (tryptophan hydroxylase 2)
